# trimetazidine-1727

Organism: Homo sapiens
Source: Harmonizome dataset CMAP Signatures of Differentially Expressed Genes for Small Molecules
Set type: small molecule perturbation
Association: gene-small molecule associations by differential expression of gene following small molecule perturbation
Measurement: gene expression by microarray

Increased expression (100):
ADAMTS12, AGK, AKR1C1, ARL4C, ARPC4, ASB13, ATP2A2, BCAT1, BICDL1, BRD3, BRPF1, CAD, CALU, CAMK1G, CD58, CLEC4E, CRTC1, DMAC2, DNAJC17, DPH2, DYRK2, EGR4, EHD1, EMC1, FAM3A,
FBLN1, FCAR, FES, FN1, GEMIN6, GFOD2, GNB1L, GOLGA2, GPSM2, GPSM3, HDAC5, HEG1, HIVEP3, HTRA2, JMJD4, KCNJ5, KCNMB1, KCNS1, KLF6, KLHL9, KPNB1, LILRB1, LRCH4, LY6G6C, MAFF,
MAGED2, MBD3, METRN, MMP25, MPDU1, MSH3, MSRB2, MYT1, NAB2, NCAPH, NSUN6, PALM, PARP16, PCDH17, PCDHA9, PGCKA1, PKNOX1, PMM2, PPIEL, PRCC, PTCD1, PTPN12, RANBP3, RNF123, RNF17,
RNF41, SALL2, SAP30, SCARB2, SEMA3G, SENP3, SIGLEC7, SIRT3, SKAP1, SMAD5, SNCA, SPHK1, SRRT, ST3GAL1, SUGP1, TAF1B, THAP4, TMCC1, TRPV2, TSKU, VAMP5, WDR48, ZC3H12A, ZC3H13, ZNF783

Decreased expression (98):
ABCA11P, ABCF3, ACADM, ACO1, ADAT1, ADRB2, AHCTF1, AP5S1, ASB8, BBS1, CDC50A, CDKN1A, CHST4, CIDEB, CLDN15, CLEC16A, CLSTN1, CRY1, CS, DAAM1, DECR2, DIP2A, DMTF1, DOK2, DPP3,
DUSP5, EGR2, EGR3, ELP4, ELSPBP1, EPM2AIP1, EPX, ERF, EZH2, FAM222B, FBXO5, HOOK2, IFNA17, KCTD20, KCTD3, KIFC1, KPNA4, LEMD3, LRCH3, LYRM2, LYZ, MAGOHB, MBTD1, MED7, MOCOS,
MPHOSPH8, MRPL19, MYO19, NEAT1, NEU1, OARD1, OR7E156P, ORC2, OSTM1, OVGP1, PIGB, PIGK, PIK3C2B, PRELID3B, PRR11, PSKH1, RFPL3, RGL1, RUBCN, SDAD1, SIRT1, SLC25A24, SLC25A38, SLC25A40, SLC39A1,
SNRNP35, SNX10, SPRING1, SPRY1, TIMCC, TRAPPC11, TUBA4B, TVP23B, UBE2NL, UBXN8, USP6, VASP, WBP2, WDR82, WRN, YEATS4, YJU2B, ZCCHC2, ZFYVE16, ZNF184, ZNF280D, ZNF302, ZNF586
